Set: Genes Changed In The Heart Of Dox Treated FRDAkd Mice After 8 Wk Rescue Vs Not Rescued Mice GSE98790
Species: Mus musculus
Database: Enrichr library HDSigDB Mouse 2021
Study: GSE98790
Set type: gene signatures collected for Huntington's disease research
Resource: https://www.hdinhd.org/

Genes (86):
Acad8, Acads, Acy3, Akap7, Ano10, Apip, Arhgef19, Arl6ip1, Arrdc4, Asns, Atp6ap2, Atpaf2, C2, Cenpa, Chac1, Chpt1, Clec4d, Clu, Cog6, Cryba4, Cycs, Dbt, Dpy30, Dtna, Echdc3,
Entpd4, Fahd2a, Fam234a, Fbxl22, Foxred1, Gchfr, Gpc3, Guk1, Gzmm, H2bc12, Hcn2, Hjv, Icam1, Igsf1, Kcnip2, Kmt5a, Ldhd, Lgals3, Lrrc75a, LTO1, Mreg, Mrpl18, Mrpl4, Mthfd2, Naprt,
Nutf2, Oplah, Pabpc4, Pacrg, Pfkl, Pgap2, Pgm5, Polr2j, Prdx5, Rab11fip3, Rab5a, Rnf5, Rom1, Rsl24d1, Scara3, Scn4b, Scube2, Slc25a26, Slc4a1, Slc7a3, Slc7a5, Slpi, Snx10, Spryd4, Spryd7,
Srl, Tbc1d10c, Tmem141, Tmem43, Tnni3k, Tnnt1, Trib3, Ulk2, Upk1b, Vsig4, Wt1
